Organism: Mus musculus
Source: Enrichr library RNAseq Automatic GEO Signatures Mouse
Set type: genes differentially expressed between conditions of a GEO RNA-seq study

Up-regulated or higher (250):
Snhg16, Tgfb3, Pigw, Spred2, Aen, Mn1, Chac1, Sox13, Taf1d, Tbrg4, Trmt61a, Ankrd49, Sdad1, Plk3, Ctps1, Fpgs, Slc17a8, Rftn1, Impdh1, Slc1a5, Mrpl19, Fgd2, Trpa1, Ebna1bp2, Dusp6,
Rrp12, Dctd, Mrto4, Ndufaf4, Rasal1, Nars1, St6galnac4, Cdca7l, Cd34, Ctsw, Camkk1, Hsph1, Cluh, Tnf, Bcat1, Snrpa, Ccnd2, Nme2, Hgh1, Cd200r1, Slc35f2, Mcm2, Gpr65, Slc1a4, Tomm40,
Hirip3, Sf3b3, GM28285, Utp20, Dmwd, Bcl2, Gart, Erdr1x, Tmem119, Dusp10, Fam185a, Mettl13, Hspd1, Nop56, Smyd5, Mri1, Gpatch4, Nkrf, Eprs1, Cars1, Spry4, Heatr1, Per2, Cdca7, Dhx29,
Grk6, Prmt3, Slc16a10, Myc, Relt, Slc19a1, Ptpn9, Tfdp1, Xrcc5, Rcl1, Exosc5, Irag1, Alg3, Nsun2, S100a4, Exosc2, Bin1, Slc5a6, Utp14a, Impdh2, Lcp1, Sfxn1, Hmgcr, Rgs3, Pum3,
Noc3l, Zc3h8, Nol8, Mapkapk3, Btbd19, Pdxk, Nob1, Usp10, Ca12, Ifrd2, Nol6, Isyna1, Etv5, Shmt2, Kif23, Polr1b, Ftsj3, Pwp2, Ddx56, Apobr, Polr1a, Tnk2, Pus1, Cd69, Hk2,
Xpo1, Ddx27, Dus4l, Wdr43, Mettl1, Atad3a, Rbm19, Psrc1, Nup93, Flt1, Dusp4, Pus7l, Ppa1, Gars1, Mrm1, Ipo4, Polr3e, Gcnt4, Tbl3, Fgl2, Csf2rb, Rpl10a, Agpat3, Nop14, Aldh18a1,
Psat1, Grwd1, Psd4, Prmt7, Sgf29, Asns, Fdps, Ppan, Pabpc4, Pde4c, Gnl3, Gusb, Aqp9, Bin2, Abce1, Atic, Ddx54, Polr3h, Mybbp1a, Egr1, Card11, Srm, Ggct, Hspa9, Pced1b,
Slc17a9, Pinx1, Klra7, Eif4a-ps4, Setd6, Slc7a5, Tmem132a, Tsr1, Rgs1, Il21r, Spred1, 2610318N02Rik, Lmnb2, Mia2, Gem, Ptger3, Apex1, Nol9, Pdp1, Mars1, Nr1h4, Ppp5c, Akap1, Pprc1, Mthfd1,
Polr3d, Rpl12, Cops7a, Etv4, Tox2, Mthfd2, Pa2g4, Nolc1, Extl3, Nle1, Thop1, Pglyrp2, Bop1, Mak16, Noc2l, Nubp1, Fam111a, Dkc1, Ddx21, Rabggtb, Slc6a9, Mthfd1l, Mrps18b, B4galt5, Nop2,
Fndc10, Slc7a1, Fasn, Pacsin2, Nop58, Nat10, Ccdc88b, Wdr77, Cad, Pus7, Wdr75, Itih5, Wdr46, Iars1, Dph2, Ipo5, 2310061I04Rik, P2rx7, Ddx18, Smyd2, Alg8, Usp14, Dph1, Eif2b3, Mrpl38

Down-regulated or lower (250):
2610008E11Rik, Abca1, Abi2, Acss1, Acss2, Adam11, Adnp, AK157302, Ak4, Ampd1, Ampd2, Ankrd33b, Ankrd34b, Ano6, Apobec3, Aqp11, Arhgap33, Arid5a, Arpp21, Arvcf, Asph, Aspm, Atosb, Atp6v0a1, B3galt2,
Bbs2, Bcl2l11, Btnl9, Btrc, Bub1b, Cage1, Calcoco1, Camk2b, Cbx2, Ccdc157, Ccdc9b, Ccng2, Cdc20b, Cdc25b, Cdkn1b, Cdyl2, Cenpa, Cenpf, Cep76, Cerk, Chchd2l2, Chpt1, Chrnb1, Clic5, Cnga3,
Colq, Cpne2, Crb3, Csmd1, Dapk1, Dbndd1, Dcaf6, Dcdc5, Dgka, Cit, Dhx58, Dlgap1, Dnah12, Dnai4, Dnai7, Dpf3, Drc7, Dtx4, Dync2i1, Dyrk1b, Efhc1, Enah, Enthd1, Ets1, Etv6,
Evpl, Fam227a, Fbxo17, Fbxw10, Fer1l5, Fgf3, Fn3k, Fndc1, Gbp11, Gbp4, Gbp6, Gbp8, Glcci1, Gm10286, Gm10916, Gm12194, Gm15484, Gm17235, Gm3052, Gm7496, Gm8369, Gm9742, Gnaq, Gpx6, Gramd2a,
Gria3, H2-Ob, Hacd4, Haus3, Hid1, Ica1l, Ift56, Ift80, Il7r, Inpp4a, Itgb3, Jag2, Kank2, Kansl1l, Kat2b, Kcnh4, Kit, Klf3, Krabd3, Lca5, Ldlrap1, Lgals8, Lig4, Lrguk, Lrrc23,
Map7d2, Matn2, Mbd4, Mcoln2, Mettl8, Mgat5, Mier1, Mill2, Mis18bp1, Ms4a6b, Mst1r, Mtrnr2l7, Mturn, Mylip, Nebl, Neil1, Nfia, Nlgn2, Notch3, Npc1, Nphp3, Nxpe4, Nyap1, Oprm1, Pbx4,
Pbxip1, Pcdh10, Pcyt1a, Pde2a, Pi4k2b, Pim1, Pim2, Pitpnc1, Pkd2l1, Plekha4, Plscr4, Plxdc2, Pml, Pnpla7, Poln, Pomt1, Pou6f1, Ppp1r16b, Prkca, Prob1, Ptpn14, Ptprn, Rab44, Ralgps1, Ralgps2,
Rasa4, Rgs12, Ripor1, Rnf180, Rpgrip1l, Rpl3l, Rragd, Rs1, Rsad2, Runx1, Ryr3, Samd11, Sbsn, Scarb2, Sema3f, Sema6c, Serinc5, Sipa1l1, Sirt3, Six4, Slc17a5, Slc18a2, Slc22a3, Slc25a51, Slc27a1,
Slc28a2b, Slc34a3, Slc38a9, Slc7a8, Slc8a1, Smc4, Smox, Snx32, Soat1, Spo11, Spta1, Ssbp2, St8sia6, Stk36, Strbp, Syn2, Syn3, Syne1, Synj2, Sytl4, Tbc1d31, Tbc1d4, Tbl1xr1, Tctn1, Tfr2,
Tifa, Tmem120b, Tmem151b, Tmem8b, Tnfaip3, Tnfrsf26, Trafd1, Trak1, Tram2, Trip4, Trp53inp2, Tsc22d1, Tshb, Tspan2, Usp35, Wdr19, Wdr35, Wdr62, Wrn, Ypel1, Zcchc24, Zeb2, Zfp467, Zfp746, Zfyve28

Set: Understanding Cooperation Tal1 Leukaemia GSE98899 2
Study: GSE98899
